Set: Integrin Αvβ3 Acting Hormones GSE63122 1
Species: Homo sapiens
Database: Enrichr library RNAseq Automatic GEO Signatures Human
Study: GSE63122
Set type: genes differentially expressed between conditions of a GEO RNA-seq study

Up-regulated or higher (250):
ABCB5, AC004813.1, AC006509.7, AC007163.1, AC008810.1, AC009245.3, AC009967.3, AC017081.1, AC017081.3, AC018463.5, AC026248.1, AC105339.1, AC107983.4, AC109486.1, ACER1, ACVRL1, ADAMTS7P4, ADGRG3, AICDA, AIPL1, AL135745.1, AL136097.1, AL161905.1, AL353898.1, AL354828.2,
AMD1P3, AMZ1, ANGPTL4, ANKRD18A, ANXA2R, AP000350.10, ARHGAP28, ARL4C, ARPC3P1, ART4, AS3MT, ASB18, ASIC3, ATP1B4, B4GALNT3, BGLAP, C11orf96, C1orf167, C3orf70, CA8, CABYR, CAV2, CCDC27, CCL16, CCND3,
CCR10, CD180, CD2, CD300LB, CD36, CDH12P2, CERS3, CFAP221, CFAP53, CHRNA2, CHST6, CISH, CMTM2, CNKSR1, CORT, CRIPTO3, CRTAM, CSMD3, CTD-2369P2.10, CTD-3074O7.11, CTD-3105H18.18, CYP2A6, CYP3A43, CYP4F29P, CYP4F35P,
DBP, DOC2B, DOK2, DRC10, E2F3P2, EGFEM1P, ELAPOR1, ELOVL4, ERP27, FCGBP, FCRL3, FFAR2, FGD5, FGF5, FILIP1L, FKBP6, FLT4, FOXD1, FTCDNL1, FUCA1, FUT2BP, FUT6, FXYD2, GAPDHP70, GOLGA2P11,
GOLGA8J, GPR26, GRIK2, GSG1, GULP1, HAVCR1, HERC2P5, HERC2P8, HLA-DOB, HNRNPA1P14, IFI27, IGHV1OR15-1, IHO1, IL17B, IL2RA, ISG20, ITGB8, IYD, KCNAB1, KCNIP4, KCNK3, KIAA1549, KLF9, KLRK1, KRT17P1,
KRT86, LAPTM5, LGALS9, LIMS4, LL0XNC01-240C2.1, LUZP2, LYPD5, MAS1, MDH1B, METTL27, MINAR2, MIR9-1HG, MOGAT3, MORN3, MSH5-SAPCD1, MTCO2P12, MTRNR2L10, MTRNR2L3, MUC12, MYL5, NAP1L6P, NDUFC2-KCTD14, NFIB, NLGN3, NRXN3,
NTSR1, NUPR1, OLAH, OPHN1, OSGIN1, P2RX6, PAK3, PALM, PANX2, PARVG, PBOV1, PCDHGA6, PCDHGC3, PLA2G4C, PLIN5, PODNL1, POU2F2, POU3F3, PRR4, PRSS27, PTCHD1, QTGAL, RASA4B, RASGRP2, RBP1,
RD3, REDIC1, RIPPLY3, RNF222, ROPN1B, RP1-217P22.2, RP1-40G4P.1, RP11-15E1.6, RP11-15J10.1, RP11-231C14.4, RP11-231P20.2, RP11-294C11.4, RP11-307A17.2, RP11-362F19.2, RP11-392E22.9, RP11-497H16.7, RP11-52B19.10, RP11-548H18.2, RP11-599J14.2, RP11-726G1.1, RP4-569D19.5, RP4-583P15.15, RP5-1056L3.3, RPL17P43, RPL21P119,
RPL23AP69, RPL4P5, RPL7P32, RPS3AP6, RPS7P11, RPSAP17, RPSAP3, SAPCD1, SCARF1, SH3TC2, SHISAL2A, SIGLEC10, SLC11A1, SLC25A35, SLC28A2, SLC6A4, SNTG2, SPACA6, SPINT2, SPNS2, SRL, SRRM3, SSUH2, ST8SIA1, ST8SIA5,
STAC2, SULF2, SV2B, TCHH, TEN1-CDK3, TICAM2, TMC3, TMC7, TMC8, TMEM105, TMEM41B, TMEM45B, TMPRSS3, TNNI1, TOX2, TP53INP2, TPM2, VENTXP4, VWA5B1, WNT10B, ZHX1-C8orf76, ZNF114, ZNF285, ZNF286B, ZNF329

Down-regulated or lower (250):
ABHD6 AC007318.5 AC013470.6 AC027682.1 AC079325.6 AC108868.3 ACLY AD000671.6 ADSS2 AGXT ALDH18A1 ALG1L7P ANKRD6 ANTXR2 ANXA1 ARHGAP24 ARHGEF3 ARMC10P1 B4GALT5 BMP10 BMP5 BRINP2 C1orf226 C1orf54 C8orf44-SGK3
C9orf72 CAMK1 CCDC126 CCR5 CEMIP CENPCP1 CH507-396I9.7 CHI3L1 CMPK2 COL4A5 COL6A5 COPG2 COX20P1 CPA4 CRYZ CTB-54O9.9 CTC-281F24.3 CTD-2207O23.12 CTD-2583A14.9 CTNNA1 CTSLP2 CYP1A1 CYP39A1 CYP3A7 DAMA-236L13.20
DARS2 DCLK3 DDX11L1 DDX21 DIP2C DIPK2B DNAJC6 DPP3P2 DSE EIF1AXP1 EIF4A1P10 ELF5 ELFN2 ERCC6L ERG ERMAP ESR2 ETS2 EXD2 FABP3 FAM167A FAM185BP FBXL22 FBXW10B FLRT3
FOSL2 GAPDHP62 GFM1 GK GLT8D2 GNB3 GNL3LP1 GOLIM4 GXYLT1P3 HEG1 HK2P1 HNRNPA1P22 HSPD1P1 IGHV3-30 IGSF11 IGSF3 IL18RAP IL19 IL1RN IL4I1 INTS4P1 IRAG1 IRF2 ITGB1P1 KCNJ11
KCNJ5-AS1 KCNN3 KCNQ3 KIF20A KIR3DL1 KLHL18 KPNB1 KRT8P46 LAMA2 LDLRAD1 LEKR1 LFNG LIN28B LIN7A MAN1A1 MITF MMP13 MRPS36P1 MXI1 NAMPT NAMPTP1 NCEH1 NCKAP5 NDUFV2P1 NELL2
NLN NLRP7 NOCT NOS1AP NPC1 NR3C2 NRP1 NSRP1P1 NSUN6 NT5C1B NUAK1 OAT OLFML1 OTOGL P2RX1 PCDH18 PDCL3P5 PDE4DIPP4 PDIA3P1 PFKFB3 PFN1P6 PIGW PKP1 PLA2G2E PLSCR1
POLA1 POLR1B PPAT PPIAP22 PPIAP31 PPM1J PRH1-PRR4 PRMT3 PRPF8 PTMAP2 PTPN21 PUS7 RAB3GAP1 RAB4B-EGLN2 RAG2 RARG RBM14-RBM4 RGS18 RIMS3 RP11-108O10.8 RP11-134E15.2 RP11-146B14.1 RP11-152F13.10 RP11-212D19.4 RP11-26J3.4
RP11-307N16.6 RP11-307P22.1 RP11-458F8.1 RP11-500M8.7 RP11-514O12.4 RP11-530A18.1 RP11-574F21.3 RP11-598P20.5 RP11-632K20.2 RP11-63E16.1 RP11-762I7.5 RP11-767N6.2 RP11-77K12.1 RP5-1021I20.4 RPL15P3 RPL23AP6 RPS10-NUDT3 RPS23P8 RPS4XP13 RRM2P3 S100A1 SAMD3 SATB1 SDHD SEPTIN10
SERINC5 SERTM2 SH3BP5 SH3RF2 SHROOM3 SIGLEC9 SLC1A7 SLC25A13 SLC25A24 SLC25A5P1 SLC6A15 SLCO2B1 SMAD3 SNRPEP2 SNTB1 SNX18P9 SOSTDC1 SPARC SPCS2P1 SPP1 SPTA1 SRBD1 SRFBP1 STIP1 STX3
SUCLG2 TDRD7 TLDC2 TLR9 TMA16P1 TMEM74 TRIM51 TRMT10A TRMT11 TRPM8 TRPS1 TUBB2BP1 USP27X USP43 VPS35L VRTN WSCD1 XRN2 ZEB2 ZIC5 ZMYND11 ZNF280B ZNF890P ZRSR2P1 ZSCAN12P1
